Gene set: Alfacalcidol-0.043 mg/kg in CMC-Rat-Liver-5d
Species: Rattus norvegicus
Database: Enrichr library DrugMatrix
Set type: genes differentially expressed in rat or human cells and tissues after a compound
Resource: https://ntp.niehs.nih.gov/drugmatrix/

Up-regulated or higher (283):
Dusp8, Dio1, Oas1k, Npc2, Jun, Atf3, Enc1, Rbbp7, Proc, Srsf5, Tgif1, Rcl1, Ier2, Zfp36l1, Hspb8, Mtarc2, Cyp3a18, Nop9, Lsr, Nrbp2, Ca3, Cfi, Chac1, Klf9, Ifrd1,
Egr1, Slco1a1, Rps3a, Cyp7a1, C1qc, Cp, Upb1, Nlrp6, Tat, H1f0, Pkdcc, Chst10, Cyp2c22, Cept1, Acsl4, Rps6, Nr1h4, Fmo1, Hacl1, Furin, Spcs3, Nfe2l2, Akr1d1, Hpn, Ivns1abp,
Cyp4f6, Gldc, Il1a, Hexa, Stmp1, Ctsl, Ang, C9h2orf69, C1qa, Copa, Nedd4l, Serping1, Trib1, Avpr1a, Gadd45a, Gls2, Fbxo9, Slpi, Cyp2e1, Pdlim1, Serpina3n, Tyrobp, Cpeb4, Tst, Gdf15,
Rpsa, Glyatl2, Junb, Prkar2a, Serpina10, Slc2a2, Rpl39, Nqo1, Plg, Rheb, Nudt4, Zfp36, Apoa2, Apcs, Ppp1r3c, Pcca, Insig2, HSD3B, Ccl5, Echs1, Serpina3c, Cd53, Ephx2, Cldn3, Hmga2,
Fam237a, Rab29, Fkbp1a, Sar1b, Sdhd, Klf6, Serpina11, Plk2, Gstt3, Lurap1l, Rpl10, Irf7, Cyp1a2, Eci3, Dhtkd1, Ak3, Eif2s2, Tnf, Tmt1a, Hprt1, Stbd1, Ppp1r15a, Tmem176a, Acta2, Glul,
Tfrc, C1qb, Cdkn1a, Clk4, Tacr1, Dusp5, Serpind1, Hp, Sec11a, Lrp1, Sec22b, Ets2, Zfand6, Tsc22d1, Clta, Slc10a1, Per1, Polg2, Hibadh, Pigr, Cdo1, Ahcy, Nlgn2, Sik1, Jtb,
C3, Prodh2, Baat, Hao2, Tpt1, Tpsb2, Emc3, Depp1, Tm4sf4, Btg2, Gck, Slc38a2, Faap24, Lgals8, Adamts1, Abcb11, Id2, Dsp, CES5, Myc, Atp1b1, Icam1, Fzd5, Rab11a, Ccl6,
Litaf, Atp6ap2, Slc25a25, Arg1, Trappc13, Ninj1, Yme1l1, Fos, Kmo, Csde1, UGT1A6, Amacr, Net1, Azgp1, Cd74, Cyb5a, Ppp4r3a, Apoc1, Mfsd2a, Orm1, Enpp3, Ubald1, Snip1, Sds, Chka,
Rpl6, Cd14, Rapgef4, Banf1, Ibsp, Aif1, Cd63, Gnai3, Mtpn, Tsc22d3, Ctss, Cltc, Apoa5, Pah, C2, Rdh16, Akr1c14, Itih4, Asgr2, Dpyd, Clu, Arf4, RT1-Da, Fmo5, Ppp2r5e,
Adora3, Esd, Cycs, Ece1, Pnp, Cebpa, Abca8a, Htra1, Myo1b, Clpx, Pck1, Adra2b, Pnrc1, Srsf11, Ftcd, Gk, Ndel1, Mgat3, Grn, Kctd6, Ube2b, Vmp1, Ccnl1, Cyp2c6, Mat1a,
Smad5, Otc, Gpat4, Plac8, Herpud1, C4bpa, Dram2, Pitpnb, Cyp2a2, Zfp354a, Nupr1, Rnase4, Maob, Itih3, Nherf1, Lamp1, Klf15, Slc40a1, LOC100910973, Stat3, Hmgcs1, Tsku, C4bpb, Ube2j2, Acsm2,
Decr1, Cyp3a23-3a1, Sert1, G6pc1, F5, Cxcl11, Tbce, Pbld1

Down-regulated or lower (317):
Acaa1b, Acaa2, Acadl, Acadm, Acadvl, Acat1, Acly, Acox1, Acox2, Acsl1, Acy1, Adh1c, Adhfe1, Adi1, Adipor2, Adtrp, Auh, Akr1a1, Akr7a3, Alad, Alas2, Aldh3a2, Ammecr1l, Anapc5, Anpep,
Apoa1, Apoe, Atp5f1a, Atp5f1c, Atp5f1d, Atp5mc1, Atp5mc3, Atp5mf, Atp5pb, Atp5po, Bkgd, Bnip3l, Btbd1, Carhsp1, Cavin3, Cbr4, Ccdc47, Cd302, Cdc42, Cdc50a, Cdh1, Cdh17, Ces1c, Cideb, Cisd3,
Cmbl, Coa5, Col4a1, Comt, Cope, Cops9, Coq3, Cox5a, Cox7b, Cpn1, Cpq, Creg1, Creld1, Creld2, Csad, Csrp1, Cth, Ctsd, Ctsf, Cuta, Cxcl12, Cyp2c11, Cyp3a9, Dab2ip, Ddc,
Dgat2, Dmgdh, Dpagt1, Dpys, Dstn, Dynll1, Ebp, Ebpl, Egfr, Ehhadh, Enpep, Ephx1, Etfb, Ethe1, F10, Fabp1, Fabp7, Fads1, Fads2, Fah, Fahd2a, Fam162a, Fasn, Fetub, Fgb,
Fkbp11, Fth1, G0s2, Gamt, Gbe1, Gc, Gckr, Gjb1, Gnb1, Gnmt, Grhpr, Grpel1, Gsta2, Gstm1, Gsta3, Gys2, Hacd2, Hadh, Hadhb, Hal, Havcr1, Hmgn1, Hnrnpm, Hrg, Hsd17b10, Hsd17b6,
Hsd3b7, Hspa5, Hspa8, Hspe1, Igfbp2, Isca2, Kdelr2, Lamp2, Lamtor2, Lcat, Ldha, Ldhal1, Lhpp, Lipc, Lman1, LOC120101643, LOC685548, Ltbp4, Lypla2, Manf, Map2k5, Mbl1, Mdh2, Me1, Mgat4b,
Mgmt, Mgst1, Mif, Mpc1, Mpnd, Mpst, Mrpl15, Mrpl28, Mrpl9, Mrps23, Mrps30, Mrps5, Mrps7, Mxd4, Ndufa3, Ndufa5, Ndufb10, Ndufb8, Ndufs2, Ndufv2, Nfib, Nme2, Npm1, Nsdhl, Nudt7,
Osgin1, P4hb, Pabir1, Papss2, Pdia4, Pdia5, Pecr, Pemt, Perp, Pfdn5, Pfkfb1, Pgam1, Pgap6, Pgk1, Pgls, Pgrmc1, Pgrmc2, Phb2, Phlda3, Plin3, Pmvk, Pnpla2, Popdc2, Ppa1, Prdx1,
Prdx2, Prdx4, Prph, Psma2, Psma4, Psma6, Psmb7, Psmg1, Pttg1ip, Pxmp2, Pxmp4, Rab5if, Ran, Ranbp1, Rarres2, Rbp1, Rcbtb2, Reep6, Reln, Retsat, RGD1565157, Rida, Rnf10, Rnf5, Rnls,
Rpl10a, Rpl12, Rpl21, Rpl23, Rpl32, Rps10, Rps11, Rps17, Rps19, Rps20, Rps8, Samm50, Sccpdh, Scp2, Sdf4, Sdhb, Secisbp2l, Selenof, Selenop, Serbp1, Serp1, Serpina3m, Sf3b2, Shfl, Shmt2,
Sigmar1, Sirt5, Slc22a18, Slc22a7, Slc25a10, Slc25a20, Slc25a30, Slc39a4, Slc4a4, Smpd1, Sod1, Sorbs1, Sparc, Srd5a1, Srrm2, Ssna1, Ssr2, St3gal6, Stac3, Stmn1, Stt3b, Sub1, Suclg1, Sult1a1, SULT1C1,
Sult1e1, Sult2a1, Tardbp, Tbca, Tgoln2, Timm10, Timm23, Timm8a1, Tmbim6, Tmed2, Tmed7, Tmem135, Tmem14c, Tmem205, Tmem254, Tmem50a, Tmem97, Tprg1l, Trappc2l, Tsen34, Tspan31, Ttc13, Ttn, Tuba1b, Tubb4b,
Tubb5, Txn1, Ubqln1, Ugdh, Ugt2b15, Uqcrc2, Uqcrh, Urah, Urod, Use1, Vkorc1, Vnn1, Vtn, Wbp2, Xpo7, Znrf1
